Experiment: POU5F1 KD HUMAN GSE21135 CREEDSID GENE 1329 UP
Species: Homo sapiens
Database: ChEA3 benchmark signatures
Content: genes that go up after a single transcription factor is knocked out, knocked down or overexpressed (GEO study)

Genes (417):
COL1A2, DAB2, NTF3, SLCO2A1, SLC2A3, RNF19A, ZNF532, FOXO4, IGFBP5, MFAP4, CLN5, LMO2, MMP7, MAOA, TM4SF1, ITGA5, TWIST1, USP3, BMP1, STMN2, SPRY2, MAP3K1, CDK14, ERP27, ATP2B4,
RNASE1, P3H2, PKDCC, ISM1, CDH2, FLRT3, PTPRF, MARCHF4, DACT3, YPEL2, ZHX2, KLF9, RAI1, SYT17, CYP1B1, ENPEP, EFEMP1, GSC, UBE2J1, ZNF823, S100A6, DCBLD1, ANKRD1, PTH1R, EFHD1,
NFE2, BMP2, PDGFB, EHD1, TNNC1, PRRX2, SYT4, CDKN2B, LHX1, ELF4, FBN2, BGN, RHOB, SMAD6, KIF14, TLR4, SERPINE2, GPR37, BMPR2, CDS1, IQGAP1, ADGRA2, KCNG1, WLS, CNKSR3,
COL13A1, PRSS23, GLI3, CTSB, COL4A1, CITED2, ADA, NUAK1, LRRC3, IRS2, MIXL1, BMP4, TACSTD2, TCEAL9, EPSTI1, SLIT2, SAT1, CNTNAP2, AMOT, CDH13, FMNL2, CADM1, LIX1, AXL, KRT17,
MARCKS, SUSD6, KLHL4, KCNK12, TNFRSF21, JAG1, EFNA1, PRICKLE2, CALD1, CCND2, TIAM1, DSP, UBASH3B, PPL, SOX17, DYNC1H1, SPRY1, COLEC12, MALT1, F2RL1, NIPAL4, COL1A1, PRKD1, MN1, GADD45B,
CCSER2, SLC25A37, EGLN1, BCAR3, TBC1D2, CRIM1, MLPH, ANGPT2, CDX1, WDR86, FAM167A, QPCT, ANXA1, PPP1R13L, IRX3, HAPLN1, NOX4, GMPR, HSPA2, ADAMTS19, VAMP5, NEDD9, TLE2, FXYD6, CALCR,
LARP7, GLIPR2, CAP2, PTGER4, DPY19L1, YAP1, CRABP2, IER3, CYYR1, AXIN2, ID3, ALPK2, CLDN11, ITGA2, IL1RAPL1, LIPG, ZMIZ1, TFPI2, SPON1, SELENOP, S1PR3, SLC2A12, MYOF, BARX1, BMF,
RAP2C, ENC1, SH3BGRL2, CCDC102A, TMEM123, S100A3, TIPARP, ADGRG2, ISL1, LEMD1, HEG1, SST, CAMTA1, PALLD, SHTN1, LTB, FOXQ1, LAMB1, AKTIP, SOX9, FOXC2, SFN, MMP9, SLC35F5, APCDD1,
PSTPIP2, ESAM, TMEM33, FZD8, SAMD3, PREX1, RASL12, PAPPA, TMEM178A, IGFBP3, PTCH1, PKP2, TNC, IL11, ALCAM, GAD1, NKAIN4, NR0B1, TNFRSF11B, FAM89A, ARK2C, ITGAV, CFLAR, ENTPD4, CDH11,
RGL1, ZNF518B, RBM20, TACC1, PXDN, FAM174B, THBS1, SFRP1, CMTM7, INPP4B, IER5L, PDGFRB, CHST9, ZNF185, MFAP5, ACKR3, CCND3, RNF145, ROR2, MERTK, PDGFC, EOGT, CGN, CPE, EDN1,
FAM110D, FOXA2, MIR503HG, LRIG3, KLF6, OSBPL8, DISP1, BHLHE40, TFPI, COL5A1, VASN, MYL7, KRT8, SLC2A14, GLIPR1, TXNIP, LAYN, CPD, NPPB, PDE4D, ABHD3, ENTREP1, TENM3, KRT80, CST1,
NABP1, ANLN, SLC1A1, DACT2, NKD1, LAMC3, IL6, TMTC1, AFAP1L2, FUT8, MATN3, GREM1, S100A4, LONRF1, TIMP3, PHLDB2, CER1, UGCG, SLC12A2, ST8SIA2, APLNR, IGFBP7, SH3BP4, SPOCK2, UBE2Q2,
STARD8, CDC42EP4, EPHA2, ADGRL2, FOXL2NB, MYH9, FLNB, SLC4A7, CASTOR3P, PCDH10, ID2, EFNB2, RRAS, MYL10, SPARC, EPHA4, FGF8, FIGNL2, DENND2A, MAGEB3, COL11A1, DUSP6, CYP24A1, VAMP8, CD248,
LRP10, CXCR4, STC1, EMP1, SEMA5A, SHISA2, PRKCH, OLFML2A, MEIS3, LOXL4, CRLF1, TSKU, TCERG1L, SOX18, PTPRM, ADAM19, TIPE1, F3, MIR1915HG, SH3PXD2A, SMAD3, TNFRSF19, FLRT2, HAND1, FAM43A,
GNG11, FGF17, CDK6, SESTD1, NEXN, MAMDC2, COLGALT2, SP5, LRP4, AHNAK, SUN2, DKK1, EXT1, RNF24, EOMES, FZD2, ARID3A, PAM, ABCC3, FAM120A, PPM1H, DKK4, TEK, CSMD1, MED12,
LGI1, LZTS1, RGS16, CCDC92, GXYLT1, RHOBTB3, SLC1A3, LPAR1, CAV2, DLK1, KRT7, KIFAP3, TRAM2, ADAMTS1, FREM1, CUEDC1, PAQR3, SULT1C4, WEE1, PCDH7, OR52A1, PROSER2, PCDHB5, RAB17, PIM1,
CALB2, FOXF2, SETBP1, PDLIM3, COL4A2, PTK7, ANKRD6, KRT19, MSX1, EMX1, PTCHD1, RBP1, FOXC1, KCNK1, GOLIM4, ZNF702P, SLC7A14
